Set: BRD-K95901503
Species: Homo sapiens
Database: Harmonizome dataset LINCS L1000 CMAP Chemical Perturbation Consensus Signatures
Set type: small molecule perturbation
Association: gene-small molecule associations by differential expression of gene following small molecule perturbation
Measurement: gene expression by L1000 assay

Increased expression (32):
KLHL9, CD83, NRBP1, SLC43A3, ACVR2A, MAPKAPK2, WASHC4, MAP7, SLC2A6, GGCX, CD79B, XPO1, PEX13, PAX5, CD40, PRPF40A, NAT2, SEPTIN10, IL13RA1, CARTPT, EMP1, CD9, FGFR2, HEXIM1, MFSD1,
PTPRG, MT1M, PCDHGA9, CASP8, BUB1B, ANXA2, KLF8

Decreased expression (62):
- TLR4 (toll like receptor 4)
- NPAS3 (neuronal PAS domain protein 3)
- MTA1 (metastasis associated 1)
- NSD2 (nuclear receptor binding SET domain protein 2)
- OMG (oligodendrocyte myelin glycoprotein)
- SHC3 (SHC adaptor protein 3)
- SLC44A1 (solute carrier family 44 member 1)
- MYOM1 (myomesin 1)
- SNX6 (sorting nexin 6)
- DCAF7 (DDB1 and CUL4 associated factor 7)
- TCP10L (t-complex 10 like)
- TMEM212 (transmembrane protein 212)
- SPDEF (SAM pointed domain containing ETS transcription factor)
- PSTPIP1 (proline-serine-threonine phosphatase interacting protein 1)
- XAF1 (XIAP associated factor 1)
- ARHGAP22 (Rho GTPase activating protein 22)
- TAOK3 (TAO kinase 3)
- COX15 (cytochrome c oxidase assembly factor COX15)
- SYT11 (synaptotagmin 11)
- POMT1 (protein O-mannosyltransferase 1)
- XIC (X chromosome inactivation center)
- GRIA3 (glutamate ionotropic receptor AMPA type subunit 3)
- MTHFSD (methenyltetrahydrofolate synthetase domain containing)
- EIF3E (eukaryotic translation initiation factor 3 subunit E)
- MAN2B2 (mannosidase alpha class 2B member 2)
- ASIC1 (acid sensing ion channel subunit 1)
- ZNF271P (zinc finger protein 271, pseudogene)
- RFXAP (regulatory factor X associated protein)
- LCP2 (lymphocyte cytosolic protein 2)
- OSBPL3 (oxysterol binding protein like 3)
- ACTMAP (actin maturation protease)
- TBC1D22B (TBC1 domain family member 22B)
- HSDL2 (hydroxysteroid dehydrogenase like 2)
- MAP3K1 (mitogen-activated protein kinase kinase kinase 1)
- CUEDC2 (CUE domain containing 2)
- CUEDC1 (CUE domain containing 1)
- SCN9A (sodium voltage-gated channel alpha subunit 9)
- MYCT1 (MYC target 1)
- FAM114A2 (family with sequence similarity 114 member A2)
- CCR8 (C-C motif chemokine receptor 8)
- MICU1 (mitochondrial calcium uptake 1)
- AGRN (agrin)
- ERBB4 (erb-b2 receptor tyrosine kinase 4)
- SELPLG (selectin P ligand)
- SYNGR3 (synaptogyrin 3)
- IREB2 (iron responsive element binding protein 2)
- SLITRK2 (SLIT and NTRK like family member 2)
- PNKP (polynucleotide kinase 3'-phosphatase)
- ARHGEF6 (Rac/Cdc42 guanine nucleotide exchange factor 6)
- RTEL1 (regulator of telomere elongation helicase 1)
- TBCD (tubulin folding cofactor D)
- SPTBN2 (spectrin beta, non-erythrocytic 2)
- ARHGAP26 (Rho GTPase activating protein 26)
- KCNIP1 (potassium voltage-gated channel interacting protein 1)
- LUZP2 (leucine zipper protein 2)
- SLC6A1 (solute carrier family 6 member 1)
- ECI2 (enoyl-CoA delta isomerase 2)
- NUP210 (nucleoporin 210)
- SIRPG (signal regulatory protein gamma)
- ERAL1 (Era like 12S mitochondrial rRNA chaperone 1)
- NKX2-2 (NK2 homeobox 2)
- EDEM3 (ER degradation enhancing alpha-mannosidase like protein 3)
